Organism: Homo sapiens
Source: Harmonizome dataset Tahoe Therapeutics Tahoe 100M Perturbation Atlas
Set type: drug perturbation
Association: gene-drug perturbation associations by differential expression of gene following drug perturbation
Measurement: gene expression by RNA-seq

Increased expression (100):
SERPINE1, NDRG1, MYH9, FLNB, SMAD3, TNIP1, EEF2, PLEC, ANKRD11, PTPRJ, PABPC1, SPTBN1, HNRNPA1, GRB10, MSN, UBR5, FLNA, SHB, PKM, BHLHE40, NAV2, MCL1, GPRC5A, RPL3, UACA,
HUWE1, EGR1, ITGB1, SEPTIN9, FMNL2, TNS1, MACF1, P4HB, AUTS2, ADAM17, NUP58, PPP1R15A, POTEF, PFKFB3, ABTB2, VEGFA, PTK2, HELZ, SPAG9, BNIP3L, UBA6, C1D, COPA, GNPDA1, RBPJ,
LENG8, EPAS1, NONO, CTBP2, KRT18, WAC, ARL5B, SUPT5H, MKI67, GBE1, RPS3, LUC7L3, AXL, BCL2L1, MINK1, SAMD4A, NFKBIA, STC1, PFN1, HIVEP2, TPM3, DDIT4, ACTN1, TAF15, MED15,
CD44, LTBP4, TBC1D8, TBC1D22A, ZMIZ1, FAM13A, EEF1A1, KDM6A, FOSL1, MT2A, PARD3, FNDC3B, PTPRF, SHANK2, MYO10, PCBP2, KCNMA1, HDGF, SF3B1, PRPF8, USP3, KCTD9, RAD23B, ERGIC1, DUSP5

Decreased expression (100):
- VIM (vimentin)
- PDE4D (phosphodiesterase 4D)
- PAPPA (pappalysin 1)
- KYNU (kynureninase)
- AKAP12 (A-kinase anchoring protein 12)
- GAPDH (glyceraldehyde-3-phosphate dehydrogenase)
- CYP24A1 (cytochrome P450 family 24 subfamily A member 1)
- OSMR (oncostatin M receptor)
- CD55 (CD55 molecule (Cromer blood group))
- HSPA5 (heat shock protein family A (Hsp70) member 5)
- NCOA7 (nuclear receptor coactivator 7)
- STAT1 (signal transducer and activator of transcription 1)
- BASP1 (brain abundant membrane attached signal protein 1)
- PARP14 (poly(ADP-ribose) polymerase family member 14)
- IGFBP4 (insulin like growth factor binding protein 4)
- TPT1 (tumor protein, translationally-controlled 1)
- FTH1 (ferritin heavy chain 1)
- RPL4 (ribosomal protein L4)
- ATP1B1 (ATPase Na+/K+ transporting subunit beta 1)
- TXNRD1 (thioredoxin reductase 1)
- TM4SF1 (transmembrane 4 L six family member 1)
- ZBTB20 (zinc finger and BTB domain containing 20)
- EHBP1 (EH domain binding protein 1)
- TMSB10 (thymosin beta 10)
- AHNAK (AHNAK nucleoprotein)
- RPS24 (ribosomal protein S24)
- RPLP1 (ribosomal protein lateral stalk subunit P1)
- CSGALNACT1 (chondroitin sulfate N-acetylgalactosaminyltransferase 1)
- RRBP1 (ribosome binding protein 1)
- BTG1 (BTG anti-proliferation factor 1)
- PNRC1 (proline rich nuclear receptor coactivator 1)
- COXFA4L3 (cytochrome c oxidase associated subunit FA4L3)
- GLIS3 (GLIS family zinc finger 3)
- DCBLD2 (discoidin, CUB and LCCL domain containing 2)
- PDE10A (phosphodiesterase 10A)
- EFNA5 (ephrin A5)
- RPS16 (ribosomal protein S16)
- TAS2R14 (taste 2 receptor member 14)
- RAI14 (retinoic acid induced 14)
- RIGI (RNA sensor RIG-I)
- CA12 (carbonic anhydrase 12)
- ITGA2 (integrin subunit alpha 2)
- S100A6 (S100 calcium binding protein A6)
- BICC1 (BicC family RNA binding protein 1)
- NAP1L1 (nucleosome assembly protein 1 like 1)
- CEP95 (centrosomal protein 95)
- RPL12 (ribosomal protein L12)
- BMAL2 (basic helix-loop-helix ARNT like 2)
- EIF2AK2 (eukaryotic translation initiation factor 2 alpha kinase 2)
- PTGS2 (prostaglandin-endoperoxide synthase 2)
- SLC38A1 (solute carrier family 38 member 1)
- FBXL2 (F-box and leucine rich repeat protein 2)
- IGF1R (insulin like growth factor 1 receptor)
- BZW1 (basic leucine zipper and W2 domains 1)
- CLDN1 (claudin 1)
- NRP1 (neuropilin 1)
- MYO9A (myosin IXA)
- AKR1C2 (aldo-keto reductase family 1 member C2)
- TFPI (tissue factor pathway inhibitor)
- BIRC3 (baculoviral IAP repeat containing 3)
- LDHA (lactate dehydrogenase A)
- SCD (stearoyl-CoA desaturase)
- DDX60L (DExD/H-box 60 like)
- GCC2 (GRIP and coiled-coil domain containing 2)
- FGD6 (FYVE, RhoGEF and PH domain containing 6)
- BMERB1 (bMERB domain containing 1)
- HSP90B1 (heat shock protein 90 beta family member 1)
- PMP22 (peripheral myelin protein 22)
- SMURF2 (SMAD specific E3 ubiquitin protein ligase 2)
- UBB (ubiquitin B)
- GPRIN3 (GPRIN family member 3)
- ZC3H12C (zinc finger CCCH-type containing 12C)
- SLCO1B3 (solute carrier organic anion transporter family member 1B3)
- RAD21 (RAD21 cohesin complex component)
- HSPD1 (heat shock protein family D (Hsp60) member 1)
- RBBP6 (RB binding protein 6, ubiquitin ligase)
- MYL12A (myosin light chain 12A)
- PLSCR1 (phospholipid scramblase 1)
- NF1 (neurofibromin 1)
- GABRB3 (gamma-aminobutyric acid type A receptor subunit beta3)
- SBF2 (SET binding factor 2)
- RPL26 (ribosomal protein L26)
- RIC8B (RIC8 guanine nucleotide exchange factor B)
- HLA-E (major histocompatibility complex, class I, E)
- GNAS (GNAS complex locus)
- SERPINB9 (serpin family B member 9)
- STXBP5 (syntaxin binding protein 5)
- EXOC6B (exocyst complex component 6B)
- ABLIM1 (actin binding LIM protein 1)
- ACSL4 (acyl-CoA synthetase long chain family member 4)
- ANKIB1 (ankyrin repeat and IBR domain containing 1)
- NAMPT (nicotinamide phosphoribosyltransferase)
- HNRNPK (heterogeneous nuclear ribonucleoprotein K)
- SAMD9 (sterile alpha motif domain containing 9)
- UBE2V1 (ubiquitin conjugating enzyme E2 V1)
- EVA1C (eva-1 homolog C)
- ITFG1 (integrin alpha FG-GAP repeat containing 1)
- ETV6 (ETS variant transcription factor 6)
- RSPO3 (R-spondin 3)
- SCLT1 (sodium channel and clathrin linker 1)

Gene set: Ferulic acid_A549
Ferulic acid perturbation in A549 cell line (Tahoe Therapeutics)
